Organism: Homo sapiens
Source: Enrichr library LINCS L1000 Chem Pert
Set type: genes differentially expressed after treatment with a drug or compound
Resource: https://clue.io/

Up-regulated or higher (32):
BAG3 DNAJA1 DNAJB1 DNAJB4 ESR1 FOLR1 H2BC8 HMOX1 HSPA5 HSPA6 HSPA8 HSPB1 HSPH1 IER5 IFI27 IGHM ISG15 JMJD6 JUN KRT19 MAP7 MICAL2 MYRF PAWR PLK2
PPP1R15A SDF2L1 SERPINA1 SERPINH1 SOX9 SPAG4 TUSC3

Down-regulated or lower (41):
- KYNU (kynureninase)
- RRAGD (Ras related GTP binding D)
- C8orf33 (chromosome 8 open reading frame 33)
- IGFBP5 (insulin like growth factor binding protein 5)
- TSNAX (translin associated factor X)
- FABP5 (fatty acid binding protein 5)
- CSGALNACT1 (chondroitin sulfate N-acetylgalactosaminyltransferase 1)
- DEPTOR (DEP domain containing MTOR interacting protein)
- PEG10 (paternally expressed 10)
- NRN1 (neuritin 1)
- KRT17 (keratin 17)
- HBB (hemoglobin subunit beta)
- UCHL1 (ubiquitin C-terminal hydrolase L1)
- C6orf62 (chromosome 6 open reading frame 62)
- ASS1 (argininosuccinate synthase 1)
- S100A7 (S100 calcium binding protein A7)
- MAGEA3 (MAGE family member A3)
- TMSB15A (thymosin beta 15A)
- GPM6B (glycoprotein M6B)
- TXNIP (thioredoxin interacting protein)
- CD36 (CD36 molecule (CD36 blood group))
- APOD (apolipoprotein D)
- PLPP3 (phospholipid phosphatase 3)
- NBN (nibrin)
- GRB14 (growth factor receptor bound protein 14)
- PI3 (peptidase inhibitor 3)
- CD24 (CD24 molecule)
- LOC728855
- APOLD1 (apolipoprotein L domain containing 1)
- NFKBIA (NFKB inhibitor alpha)
- QKI (QKI, KH domain containing RNA binding)
- FABP4 (fatty acid binding protein 4)
- FHL1 (four and a half LIM domains 1)
- CLDN8 (claudin 8)
- DLD (dihydrolipoamide dehydrogenase)
- TCF4 (transcription factor 4)
- RHOBTB3 (Rho related BTB domain containing 3)
- CFD (complement factor D)
- MT1X (metallothionein 1X)
- KRT14 (keratin 14)
- AREG (amphiregulin)

Gene set: LJP006 LNCAP 3H-radicicol-0.37
